# HCN3 knockdown 96h MCF7

Organism: Homo sapiens
Source: Enrichr library L1000 Kinase and GPCR Perturbations
Set type: genes differentially expressed after knockdown, knockout, mutation or overexpression of the named gene
Resource: https://clue.io/

Up-regulated or higher (300):
AAK1, ACACB, ACKR5, ADAM18, ADAMTS5, ADRA1B, AFDN, AGA, AGER, AGL, AKAP8, ALX3, ANKRD34C, ANKRD6, ANO2, ANOS1, AP1G2, AP2S1, ARFGAP3, ARPC5, ASB7, ATRX, B3GALT1, BAHD1, BLTP3B,
BNIP1, BPY2, C12orf43, C8orf44, CAMK1G, CASP9, CC2D1A, CCDC85B, CDC25C, CDKL1, CEP162, CEP43, CETP, CHRNB4, CILK1, CLDN16, CLN8, CNGB3, CNTN5, COMMD10, CPNE1, CR1, CREBL2, CSTF1, CTC1,
CYP11A1, CYP2A7P1, DAXX, DCAKD, DCLK2, DELEC1, DGCR6L, DKFZP547G183, DLGAP2, DMAC2, DMC1, DNPH1, DOP1A, DPH5, DUX4L8, E4F1, EEA1, EFCAB6, EHD4, ELAC2, EPAS1, EPHA5, EPHA7, EPOR, EPS15L1,
ESPN, EXOC3, EXTL1, FAM120C, FAM224A, FAM90A1, FARS2, FASTKD4, FBXO11, FBXW11, FER, FGF22, FIS1, FLJ11292, FOXD3, FOXL1, FOXL2, FRAS1, GABRA3, GALNT12, GALR2, GDNF, GNRH1, GPR32, GPR68,
GRIN2B, GRK2, GRM1, GRTP1, HAP1, HCRTR1, HERC6, HEXA-AS1, HR44, HS6ST1, HSD3B2, ID2B, IK, IL36G, IMP3, ITFG2, IVD, KCND3, KCNIP1, KHDC4, KHNYN, KIAA0408, KIAA1549L, KIF25-AS1, KIR2DL2,
KLHL1, KLK5, LHX1, LIN7C, LINC00328, LINC01963, LOC100130331, LOC100131298, LOC100272228, LOC100507619, LOC400084, LOC441204, LPAL2, LRAT, LRIT1, LRRC3, LY6G6E, MAGIX, MAMLD1, MC2R, MC3R, MKS1, MLLT10, MRPL20, MRPL39,
MRPL44, MRPS11, MRPS18C, MSH3, MYL12B, MYO3A, MYT1, NDUFA2, NDUFS6, NFKB2, NKRF, NMUR1, NOP14-AS1, NPY2R, NRG2, NSD1, NTF3, NUDT7, NUDT9, OCLM, OR2B6, OR2F2, OR2J2, OR2J3, OR3A1,
OR51E2, OR7C1, OTUD7B, PACC1, PARP6, PARP8, PAX3, PAX8, PCDHGA11, PDCD6, PDK2, PDPN, PDS5A, PDSS2, PHF20L1, PHF21A, PIGA, PIGB, PITPNM3, PKNOX1, PLCL2, PLSCR2, PNPLA4, POLM, POLR1HASP,
PON1, PPARA, PPP4R4, PPY2P, PRKAG2, PRKG2, PRMT8, PRO2964, PRPF18, PSG7, PSMA1, PSMD5, PTGDR2, PTH, PTTG1, PURA, PUS3, PXMP2, RAB30, RAB4B, RAB6A, RAD52, RBMS2, RENBP, RHBDL1,
RIC3, RPGR, RPGRIP1, RPIA, RPL7, RREB1, RWDD1, SCAI, SCAND2P, SCRT1, SDR39U1, SEC22A, SH3BP5, SH3GL2, SLC24A1, SLC25A14, SLC2A11, SLC35G2, SLC7A2, SMG7-AS1, SMIM2, SPAM1, SPATA6L, SPIDR, SPRED2,
SPSB3, SRRT, SSTR1, SSX7, ST3GAL5, STAG3L4, STRN3, SUGP1, SUV39H2, TACR1, TAS2R4, TAS2R7, TAS2R9, TBC1D31, TBCD, TBL1Y, TBR1, TECTA, TEX15, TGIF1, THPO, THTPA, TRADD, TRPM3, TUB,
TUBGCP2, UBC, UBQLN4, URB1, USE1, USP34, UTP14A, WDR73, WHR1, WIPF2, WNK1, WNT8B, XPC, XYLB, YIPF4, YTHDC1, ZFHX2, ZFX, ZKSCAN1, ZKSCAN5, ZNF224, ZNF280D, ZNF451, ZNF468, ZNF500

Down-regulated or lower (300):
ABCD1, ABLIM3, ACAP2, ACOX2, ACR, ADAM12, ADAP1, ADRA1A, AGRN, AIRE, AKAP5, ALKBH4, AMH, ANKRD40, ANP32CP, APBA1, APBB1, APC2, APOL1, AQP6, ARIH2, ASIC3, ASIC4, ATAD2B, B3GAT1,
B9D2, BCAS4, BCO1, BLVRA, BTC, C13ORF41, C14orf93, C1orf159, C3orf18, C3orf36, CACNG5, CACTIN, CAMK2G, CAPN6, CARM1, CASP8AP2, CCDC198, CCDC28B, CCDC9, CCND1, CCT8L2, CDC25A, CDIPT, CDKN2D, CEP250,
CEP85, CHD4, CHRNA4, CLCN3, CLDN14, CNGB1, CNTNAP1, COIL, COPB2, COX10, CRYBB2P1, CSN2, CSPP1, CTDNEP1, CTNNA3, CXCR4, DCAF8, DCLRE1B, DCUN1D1, DDX19A, DDX28, DEPDC5, DGCR11, DKKL1, DLGAP1,
DLX4, DNAJA3, DNAJC16, DNPEP, DOC2B, DOHH, DOLK, DTNB, DVL1, DVL3, E2F4, ECE2, EDA, EFCC1, EIF5, ELAVL1, ENO2, EPB41L2, EYA2, FAM110D, FASLG, FNDC8, FOXC2, FZD2, GAL3ST4,
GCNT4, GFRA4, GIPR, GLRA1, GNA11, GNB5, GOLGA7, GPER1, GPR132, GPR135, GPR37L1, GPR45, GRAP2, GRK1, GRM7, GTF3C5, H2AP, H2BC14, HACD3, HDAC7, HIVEP3, HLCS, HNF1B, HNF4A, HPSE2,
HRH1, HRH3, HSD17B3, HTR3B, HTR6, IARS2, ICMT, IFNAR2, INE1, IRGQ, ITGAM, ITGB5, JMJD4, KARS1, KCNC4, KCNQ1DN, KNOP1, KRT35, KRTAP5-9, LARGE1, LBR, LGI2, LGMN, LINC01565, LMNB2,
LOC100131532, LOC254896, LPAR2, LRFN4, MAPK11, MAPK4, MAST2, MBD3, MCM6, MED15, METTL13, MIER2, MLEC, MOS, MPC2, MPL, MTHFD2L, MTMR8, MUL1, MYH13, NAGLU, NCAPH2, NDST1, NDUFAF5, NEO1,
NFKBIB, NHLH1, NIPSNAP1, NLRP2, NOL12, NOL9, NRF1, NUP153, NUS1P3, OLAH, OLIG2, ONECUT1, OPA1, OPRL1, OR11A1, OR1F2P, OR2H1, OTOF, P2RX1, PAK1, PAK6, PAQR6, PARD6B, PCNA, PDHA2,
PHF2, PHLPP1, PI4KA, PI4KB, PIWIL2, PLEKHS1, PLS1, POLR3K, POLRMT, PPEF1, PPIL6, PPP2CB, PRLH, PSMB6, PSME1, PTGDR, PTGER3, QRSL1, RAE1, RAMP2, RAP2B, RFC5, RFX3, RNPS1, ROM1,
RPL23A, RPL39, RPL7A, RPLP0, RPLP1, RPS13, RPS27, RPS29, RPS3, SAFB, SCIN, SCLY, SCN10A, SEMA7A, SEMG1, SEMG2, SEPTIN7, SERPINB10, SHOC2, SHPK, SIPA1L3, SLC2A4, SLC34A1, SLCO2B1, SLIT1,
SMCP, SMG6, SMG7, SMYD5, SNX27, SP3P, SPINT3, SPTA1, STARD3, STX10, STX2, TAAR5, TBX2, TCAP, TCF3, TCL6, TECPR2, TEX10, TEX261, TGFBRAP1, THAP7, TIA1, TMEM109, TMEM140, TMEM39A,
TMEM40, TMEM50A, TMEM70, TNF, TNK1, TNNI3, TNPO2, TPM1, TPSD1, TRMO, TRMT1L, TRMT2A, UBOX5, UIMC1, UNC45A, UPK1A, UTP18, WDR18, WDR4, WDR48, YIF1B, ZC4H2, ZCCHC14, ZNF318, ZWINT
